CPC006 VCAP 6H-BRD-K45399554-10.0
Homo sapiens, Enrichr library LINCS L1000 Chem Pert

Set type: genes differentially expressed after treatment with a drug or compound
Resource: https://clue.io/

Up-regulated or higher (71):
JUN, ERLIN1, CRISP1, DICER1, SLC27A3, TRIM2, CBFA2T2, DSG2, DNAJC9, NOTCH1, RBM15B, BCR, GMNN, RFX1, ANK2, CFAP45, PTGER4, CHMP2B, NAXD, DLGAP4, CDK2, GTF2F1, SPINK2, C2CD5, FUT9,
CYP2A7, SYK, CNKSR1, CAPN10, ARHGEF18, NEU2, CLCN7, ALPG, KBTBD11, C5, NTRK2, WWOX, ATP2B1, MSH6, CLPX, GAR1, GPR12, EP400, NRF1, XBP1, CACYBP, DLGAP1, ARHGAP28, SLC30A10, SPP1,
EPRS1, BATF, CHRDL1, DCPH1, CLTA, MNAT1, NQO2, CBLL1, CIZ1, BUB1, RIMS2, EPPK1, GNB5, CA12, ADH5, CASP6, TRIM13, COL1A1, HCCS, EIF1AX, CTF1

Down-regulated or lower (26):
LSM14A WASHC3 RNMT RPAP1 DKK3 GATA1 ALDOA KCND3 IMPG2 ACOX1 LOC100170939 HNRNPH2 BNIP3L BNC2 FGFR3 CDX1 ACRV1 COLGALT2 SYNRG AKTIP METTL4 NPRL3 NOC2L TIMM9 ACSBG1
ANKRA2
